Organism: Homo sapiens
Source: Enrichr library LINCS L1000 Chem Pert
Set type: genes differentially expressed after treatment with a drug or compound
Resource: https://clue.io/

Up-regulated or higher (14):
ACAA2, CDK5R1, COPZ1, CPOX, DTX2, HUNK, IER3IP1, IGFALS, IGHMBP2, INHBE, MFNG, NPAS2, NRIP3, TAF6

Down-regulated or lower (16):
- ARAP2 (ArfGAP with RhoGAP domain, ankyrin repeat and PH domain 2)
- AKT3 (AKT serine/threonine kinase 3)
- PAK4 (p21 (RAC1) activated kinase 4)
- HADHB (hydroxyacyl-CoA dehydrogenase trifunctional multienzyme complex subunit beta)
- ATG9A (autophagy related 9A)
- MAN2B1 (mannosidase alpha class 2B member 1)
- CREB3L1 (cAMP responsive element binding protein 3 like 1)
- MIF (macrophage migration inhibitory factor)
- CXCR3 (C-X-C motif chemokine receptor 3)
- CCDC144A (coiled-coil domain containing 144A)
- IFNA2 (interferon alpha 2)
- CHD3 (chromodomain helicase DNA binding protein 3)
- CCHCR1 (coiled-coil alpha-helical rod protein 1)
- PIN1 (peptidylprolyl cis/trans isomerase, NIMA-interacting 1)
- PLS1 (plastin 1)
- BABAM2 (BRISC and BRCA1 A complex member 2)

Gene set: CPC007 VCAP 6H-ncgc00183222-01-10.0
